Genes Down-Regulated In Astrocytes Of zQ175DN Vs HdhQ20 PMID32681824
Mus musculus, Enrichr library HDSigDB Mouse 2021

Study: PMID:32681824
Set type: gene signatures collected for Huntington's disease research
Resource: https://www.hdinhd.org/

Genes (93):
Scn4b, Actb, Dctn5, Cracdl, Gapdhrt2, Osbpl8, Vps26b, Eif4h, Ppp2r5b, Ndufv3, Gpr6, Ajm1, Slmap, Cacnb2, Ptms, Ndufb10, Eif3k, Srf, Foxk2, Cfl1, Selenom, Glmn, Ppp1r1b, Neto2, Lamtor1,
Tpm2, Mapre2, Capzb, Ndufa11, Timm8b, Nt5c3b, Uqcr10, Tle5, Med25, Arl3, Sh3bgrl3, Psmd8, Arpc4, Clspn, Dynlrb1, Trank1, Tspoap1, Map1lc3b, Ryr1, Dusp14, Gstm2, Ndufa2, Rogdi, Rac1, Pde10a,
Lrrc10b, Cnr1, Ndufs7, Chn1, Ndufs5, Prkaca, Xpot, Itpr1, Jcad, Ndufb7, Tle1, Bmerb1, Ndufa12, Scyl1, Cops7a, Cdk16, Rgs4, Med16, Cox8a, Rab15, Arpp21, Arhgap10, Vti1b, Snrpd3, Homer1,
Stk25, Mxd1, Mras, Chp1, Srp68, Krt9, Wbp2, Septin5, Arhgdia, Sowahb, Ttc3, Dynll2, Cacnb1, C1d, Aim2, Hrk, Nmt1, Rasgef1a
